Set: co-dergocrine mesilate-2793
Species: Homo sapiens
Database: Enrichr library Old CMAP
Set type: genes differentially expressed after treatment with a drug or compound
Resource: http://www.broadinstitute.org/cmap/

Up-regulated or higher (100):
RXRB ARHGDIB ICA1 TRAK1 IRS2 NPFF HADHA PCDHGA1 CAVIN1 ABCD1 SEMA3B CGA TSPYL2 KRT17 CACNA2D2 SLC7A11 SIRT3 TMEM63A ERN2 SFI1 CYP2A7 DNAJB4 RETN HLA-DRB4 SH3TC1
RNF19B RPL35A RALGPS2 DOK4 CASP1 DCAF4 RGS3 LMO4 CASP3 SLC25A40 SUGP1 ZNF235 PIK3CD C5AR1 BTD B3GNT3 ATXN7L1 COL9A3 TGM2 ONECUT2 TENT5C YIPF2 KRT6B TRIM29 GPR63
POM121 SPARCL1 REM1 RAB27B RNF43 TRA2A USP19 RGS10 HSD17B14 BAZ2A IL6R ADORA1 BCKDHB CABIN1 ZNF37BP IGFBP5 ACADS SMARCD3 H2BC15 PLTP KCNAB2 ARNT ACACB CACNA1I MCAM
CLPS RPS6KA2 DLGAP4 ABCA2 SLC1A4 CEP295 COX6A2 EGFL7 NDUFAF5 ZIM2 RFTN1 MYH14 BCO1 SHOX2 CD8A MYL10 BMP1 ZFP64 CYP2A6 LINC00260 ASAP3 MAGOH2P TRIM2 CHRNB1 SRSF5

Down-regulated or lower (100):
- ABL2 (ABL proto-oncogene 2, non-receptor tyrosine kinase)
- ARHGEF17 (Rho guanine nucleotide exchange factor 17)
- BAGE (B melanoma antigen)
- BMP4 (bone morphogenetic protein 4)
- BTBD2 (BTB domain containing 2)
- BTF3P12 (basic transcription factor 3 pseudogene 12)
- C1QB (complement C1q B chain)
- C5AR2 (complement C5a receptor 2)
- C6orf47 (chromosome 6 open reading frame 47)
- CAMK1 (calcium/calmodulin dependent protein kinase I)
- CAPN15 (calpain 15)
- CASZ1 (castor zinc finger 1)
- CCDC85C (coiled-coil domain containing 85C)
- CEP41 (centrosomal protein 41)
- CHRM3 (cholinergic receptor muscarinic 3)
- CSF1R (colony stimulating factor 1 receptor)
- DAPP1 (dual adaptor of phosphotyrosine and 3-phosphoinositides 1)
- DCAF13 (DDB1 and CUL4 associated factor 13)
- DCUN1D2 (defective in cullin neddylation 1 domain containing 2)
- DDX54 (DEAD-box helicase 54)
- DLEU2 (deleted in lymphocytic leukemia 2)
- DUSP2 (dual specificity phosphatase 2)
- FAM86C1P (family with sequence similarity 86 member C1, pseudogene)
- FBXL2 (F-box and leucine rich repeat protein 2)
- FBXO31 (F-box protein 31)
- FBXW4P1 (F-box and WD repeat domain containing 4 pseudogene 1)
- FKBP1B (FKBP prolyl isomerase 1B)
- FOXRED2 (FAD dependent oxidoreductase domain containing 2)
- GASK1B (golgi associated kinase 1B)
- GLS2 (glutaminase 2)
- GNL3LP1 (G protein nucleolar 3 like pseudogene 1)
- GPATCH2L (G-patch domain containing 2 like)
- GPR27 (G protein-coupled receptor 27)
- GPR87 (G protein-coupled receptor 87)
- GYS1 (glycogen synthase 1)
- H2AC13 (H2A clustered histone 13)
- H2BC4 (H2B clustered histone 4)
- HSPA1L (heat shock protein family A (Hsp70) member 1 like)
- INPP5J (inositol polyphosphate-5-phosphatase J)
- KCNK12 (potassium two pore domain channel subfamily K member 12)
- KLK5 (kallikrein related peptidase 5)
- LAMP3 (lysosome associated membrane protein 3)
- LMO2 (LIM domain only 2)
- LOC171220
- LY6G6C (lymphocyte antigen 6 family member G6C)
- MAP3K20 (mitogen-activated protein kinase kinase kinase 20)
- MCOLN3 (mucolipin TRP cation channel 3)
- MOBP (myelin associated oligodendrocyte basic protein)
- MUC3A (mucin 3A, cell surface associated)
- MX1 (MX dynamin like GTPase 1)
- NBEAL2 (neurobeachin like 2)
- NFKBIB (NFKB inhibitor beta)
- NPY1R (neuropeptide Y receptor Y1)
- NXPE3 (neurexophilin and PC-esterase domain family member 3)
- ODAD2 (outer dynein arm docking complex subunit 2)
- OLFML3 (olfactomedin like 3)
- OR2B6 (olfactory receptor family 2 subfamily B member 6)
- OR7E156P (olfactory receptor family 7 subfamily E member 156 pseudogene)
- PCOTH (prostate and testis expressed opposite C1QTNF9B and MIPEP)
- PIGQ (phosphatidylinositol glycan anchor biosynthesis class Q)
- PLD2 (phospholipase D2)
- PLD3 (phospholipase D family member 3)
- PLEKHO2 (pleckstrin homology domain containing O2)
- PTDSS2 (phosphatidylserine synthase 2)
- QSER1 (glutamine and serine rich 1)
- RFXAP (regulatory factor X associated protein)
- RHOBTB2 (Rho related BTB domain containing 2)
- RSPH14 (radial spoke head 14 homolog)
- SCAMP4 (secretory carrier membrane protein 4)
- SEMA4D (semaphorin 4D)
- SIRT2 (sirtuin 2)
- SLC16A6 (solute carrier family 16 member 6)
- SLC44A1 (solute carrier family 44 member 1)
- SMARCB1 (SWI/SNF related BAF chromatin remodeling complex subunit B1)
- SPIDR (scaffold protein involved in DNA repair)
- SPINK4 (serine peptidase inhibitor Kazal type 4)
- SRD5A3 (steroid 5 alpha-reductase 3)
- STAG3 (STAG3 cohesin complex component)
- STARD3 (StAR related lipid transfer domain containing 3)
- STK16 (serine/threonine kinase 16)
- SULT2B1 (sulfotransferase family 2B member 1)
- SUN2 (Sad1 and UNC84 domain containing 2)
- SUV39H2 (SUV39H2 histone lysine methyltransferase)
- TGFBR1 (transforming growth factor beta receptor 1)
- THRB (thyroid hormone receptor beta)
- TRAPPC14 (trafficking protein particle complex subunit 14)
- TRDMT1 (tRNA aspartic acid methyltransferase 1)
- TRPV6 (transient receptor potential cation channel subfamily V member 6)
- USB1 (U6 snRNA biogenesis phosphodiesterase 1)
- VCPIP1 (valosin containing protein interacting protein 1)
- VGF (VGF nerve growth factor inducible)
- WDR4 (WDR4 tRNA N7-guanosine methyltransferase non-catalytic subunit)
- XAB2 (XPA binding protein 2)
- ZBTB22 (zinc finger and BTB domain containing 22)
- ZNF286A (zinc finger protein 286A)
- ZNF324 (zinc finger protein 324)
- ZNF532 (zinc finger protein 532)
- ZNF551 (zinc finger protein 551)
- ZNF552 (zinc finger protein 552)
- ZNF750 (zinc finger protein 750)
